Organism: Homo sapiens
Source: Harmonizome dataset Tahoe Therapeutics Tahoe 100M Perturbation Atlas
Set type: drug perturbation
Association: gene-drug perturbation associations by differential expression of gene following drug perturbation
Measurement: gene expression by RNA-seq

Increased expression (100):
- MYH9 (myosin heavy chain 9)
- FN1 (fibronectin 1)
- SOD2 (superoxide dismutase 2)
- MSN (moesin)
- EEF2 (eukaryotic translation elongation factor 2)
- SERPINE1 (serpin family E member 1)
- SPTBN1 (spectrin beta, non-erythrocytic 1)
- SPARC (secreted protein acidic and cysteine rich)
- COL6A3 (collagen type VI alpha 3 chain)
- TOP2A (DNA topoisomerase II alpha)
- VEGFA (vascular endothelial growth factor A)
- FNDC3B (fibronectin type III domain containing 3B)
- UGCG (UDP-glucose ceramide glucosyltransferase)
- APLP2 (amyloid beta precursor like protein 2)
- NAMPT (nicotinamide phosphoribosyltransferase)
- ITGB1 (integrin subunit beta 1)
- VCL (vinculin)
- ELL2 (elongation factor for RNA polymerase II 2)
- AKAP12 (A-kinase anchoring protein 12)
- PCBP2 (poly(rC) binding protein 2)
- SRRM2 (serine/arginine repetitive matrix 2)
- ABCA1 (ATP binding cassette subfamily A member 1)
- C3 (complement C3)
- EGR1 (early growth response 1)
- ARRDC3 (arrestin domain containing 3)
- PLOD2 (procollagen-lysine,2-oxoglutarate 5-dioxygenase 2)
- UBA6 (ubiquitin like modifier activating enzyme 6)
- APP (amyloid beta precursor protein)
- CCNL1 (cyclin L1)
- HIVEP2 (HIVEP zinc finger 2)
- FLNB (filamin B)
- VCAN (versican)
- HSP90AB1 (heat shock protein 90 alpha family class B member 1)
- MICAL2 (microtubule associated monooxygenase, calponin and LIM domain containing 2)
- TIMP2 (TIMP metallopeptidase inhibitor 2)
- RTN4 (reticulon 4)
- NONO (non-POU domain containing octamer binding)
- MYOF (myoferlin)
- TNIP1 (TNFAIP3 interacting protein 1)
- ANLN (anillin, actin binding protein)
- TNS3 (tensin 3)
- ATP13A3 (ATPase 13A3)
- PFKFB3 (6-phosphofructo-2-kinase/fructose-2,6-biphosphatase 3)
- ZNF292 (zinc finger protein 292)
- MKI67 (marker of proliferation Ki-67)
- DST (dystonin)
- CDCP1 (CUB domain containing protein 1)
- EDIL3 (EGF like and discoidin domains 3)
- RPL3 (ribosomal protein L3)
- YWHAG (tyrosine 3-monooxygenase/tryptophan 5-monooxygenase activation protein gamma)
- PLS3 (plastin 3)
- PLPP6 (phospholipid phosphatase 6)
- BRD2 (bromodomain containing 2)
- ABCA5 (ATP binding cassette subfamily A member 5)
- CENPF (centromere protein F)
- FAM219A (family with sequence similarity 219 member A)
- ETS1 (ETS proto-oncogene 1, transcription factor)
- PPARD (peroxisome proliferator activated receptor delta)
- PKM (pyruvate kinase M1/2)
- KIF4A (kinesin family member 4A)
- HNRNPA1 (heterogeneous nuclear ribonucleoprotein A1)
- ANKRD36B (ankyrin repeat domain 36B)
- AXL (AXL receptor tyrosine kinase)
- NGLY1 (N-glycanase 1)
- ADAM17 (ADAM metallopeptidase domain 17)
- CKAP5 (cytoskeleton associated protein 5)
- HILPDA (hypoxia inducible lipid droplet associated)
- ECPAS (Ecm29 proteasome adaptor and scaffold)
- SNX3 (sorting nexin 3)
- VMP1 (vacuole membrane protein 1)
- CTNND1 (catenin delta 1)
- PPFIBP1 (PPFIB scaffold protein 1)
- USP47 (ubiquitin specific peptidase 47)
- TPX2 (TPX2 microtubule nucleation factor)
- ITPR3 (inositol 1,4,5-trisphosphate receptor type 3)
- HUWE1 (HECT, UBA and WWE domain containing E3 ubiquitin protein ligase 1)
- ESYT2 (extended synaptotagmin 2)
- SPAG9 (sperm associated antigen 9)
- RB1CC1 (RB1 inducible coiled-coil 1)
- PPP1R15A (protein phosphatase 1 regulatory subunit 15A)
- PHLDB2 (pleckstrin homology like domain family B member 2)
- MACF1 (microtubule actin crosslinking factor 1)
- SYAP1 (synapse associated protein 1)
- EIF2AK2 (eukaryotic translation initiation factor 2 alpha kinase 2)
- NAV1 (neuron navigator 1)
- LDHA (lactate dehydrogenase A)
- CTNNB1 (catenin beta 1)
- AFDN (afadin, adherens junction formation factor)
- PTPRJ (protein tyrosine phosphatase receptor type J)
- SLC2A1 (solute carrier family 2 member 1)
- SRSF11 (serine and arginine rich splicing factor 11)
- TPM1 (tropomyosin 1)
- WDFY1 (WD repeat and FYVE domain containing 1)
- PRKCSH (PRKCSH beta subunit of glucosidase II)
- DOCK7 (dedicator of cytokinesis 7)
- SPTAN1 (spectrin alpha, non-erythrocytic 1)
- ICAM1 (intercellular adhesion molecule 1)
- SMC1A (structural maintenance of chromosomes 1A)
- DARS1 (aspartyl-tRNA synthetase 1)
- COL8A1 (collagen type VIII alpha 1 chain)

Decreased expression (100):
VIM, TPT1, GAPDH, IER3, TMSB10, FTL, RPS6, RPL23, HSPA5, RPS24, RPS8, RPLP1, RPL37A, RPS3, GLIS3, HLA-B, RPL35A, RPL26, RPS12, MT2A, RPL12, NAP1L1, PTMA, RPLP2, HMGA2,
RPL36A, CDH13, RPS4X, RPS27A, RPLP0, RPL19, ACTG1, RPL32, RPS21, KCNMA1, RPL9, IQCJ-SCHIP1, RPS25, PNRC1, RPL11, ZMYND8, RPS19, RACK1, EIF1, RPL38, RPL37, KDM3A, RPL28, EIF2S3, SLC38A1,
WSB1, BTG1, RPL36, IGFBP3, MARCKS, RAB7A, P4HA2, GNAS, RPL5, BICC1, RPL7A, AGAP1, NPM1, ARL6IP1, COL1A1, RPL34, RPS14, RPL14, RPS29, RPL13A, RPS17, SQSTM1, EFNA5, RPL35, RPS13,
NACA, TKT, GBE1, GPC6, AHNAK, FUT8, RPS23, RPS10, RPL31, AP3B1, RPS20, HSP90B1, PTPRK, ASPH, GRIN2A, RPL30, FUS, PARD3, CAVIN1, RPL27A, CDK13, NRN1, SIPA1L1, SRGN, UBB

Gene list: Vortioxetine_SNU-423
Vortioxetine perturbation in SNU-423 cell line (Tahoe Therapeutics)
